CPC013 HA1E 6H-BRD-K19540840-10.0
Homo sapiens, Enrichr library LINCS L1000 Chem Pert

Set type: genes differentially expressed after treatment with a drug or compound
Resource: https://clue.io/

Up-regulated or higher (99):
ABI2, AGPAT1, ANO10, ASAP2, CAPRIN1, CBLL1, COCH, COLGALT2, CXCR4, CYP1A2, DPF2, DTNA, EHD2, EPS15, ERG28, EXT1, EYA2, GNA15, HAVCR1, HSPG2, HUNK, HUS1, ICAM2, IFT81, IGLL1,
IL22RA1, INHBE, INTS9, IQCH, ITGA2B, ITGBL1, JMJD7, KAT8, KCNMA1, KCNQ2, L1CAM, LAMP2, LMF2, LMO4, LSM14A, MAP4, MARS1, MS4A12, MT1G, MVB12B, NAXD, NCK1, NCR1, NOS2, NOTCH2,
NOX1, NPAS2, NPHP4, NPHS1, NPM1, NPTN, NR0B1, NR0B2, NRP1, PATJ, PLEKHH3, PLSCR2, POU3F2, PPFIBP2, PPIA, PPID, PPP1R13L, PPP1R14B, PRAMEF11, PRDM5, PRX, PTPN13, PTPN21, QKI, REEP4,
RFPL2, RIMS2, RNASEH2A, RTN3, SDHD, SERPINB13, SLC29A1, SLC30A10, SQLE, SYNRG, TAF6, TAOK2, TCF12, TDRD3, TNFAIP8, UBR7, VEGFA, WDR7, YRDC, ZFAND5, ZNF329, ZNF821, ZNF83, ZRSR2

Down-regulated or lower (78):
PHGDH, ACSBG1, ARID5B, KLHL21, ASAP3, FXYD5, PSMD9, BBX, CCL18, WNT6, GTF2E2, CCL13, CREBBP, HLA-DMA, TBC1D9B, APBB2, DOCK9, ADAM23, LINC01565, GGA1, CD84, BABAM2, BCAT1, ARL4D, ABHD2,
BMP1, CENPS, ATXN3L, SLC25A16, ATF7IP, ATXN7L1, CARMIL1, CNPY2, F11R, DHRS12, AGL, EPHA3, CTNND1, RNH1, CLDN7, CEP85, PSPH, ALDH6A1, DNAJC22, AP1M2, GATA3, AQP1, CHMP1B, CACNB1, SH3BP5,
SLC5A6, ARL3, ADCY2, CHGB, MAPKAPK2, DYNLL1, ARHGAP25, IKBKE, ARTN, HMGN2, TOP2A, CAMK1G, CYP2A7, COL18A1, CENPM, EPHB1, C2, EEF1D, NMT1, ETHE1, CHI3L1, DNAJC9, CEP83, CIB2, HEG1,
BCL7A, EDRF1, ADSL
